# CPC011 VCAP 24H-donepezil hydrochloride-10.0

Organism: Homo sapiens
Source: Enrichr library LINCS L1000 Chem Pert
Set type: genes differentially expressed after treatment with a drug or compound
Resource: https://clue.io/

Up-regulated or higher (30):
ZNHIT6, PROS1, ZP2, CCL18, ZNF839, ZZEF1, CORO1A, POLR1HASP, ZNF93, ZNF79, POP4, ZNF821, CALHM2, ZRSR2, DNAH3, ZSCAN12, ADK, AFF1, ELAVL4, ZNRF4, ZNF84, ZYX, ZNF787, ZNHIT3, ZNF83,
GNAI2, ADH5, ZNHIT1, ZPBP, C14orf93

Down-regulated or lower (11):
- APEH (acylaminoacyl-peptide hydrolase)
- IL16 (interleukin 16)
- NCK2 (NCK adaptor protein 2)
- ITSN1 (intersectin 1)
- CDK1 (cyclin dependent kinase 1)
- PTPA (protein phosphatase 2 phosphatase activator)
- EI24 (EI24 autophagy associated transmembrane protein)
- PPP2R5D (protein phosphatase 2 regulatory subunit B'delta)
- AOX1 (aldehyde oxidase 1)
- ABCC6 (ATP binding cassette subfamily C member 6)
- ASPH (aspartate beta-hydroxylase)
